Organism: Homo sapiens
Source: CM4AI KOLF21J CRISPRi Gene Perturbation Atlas, Harmonizome

Up-regulated genes (234):
ADAM18, ADAM2, ADAMTSL2, AGBL1, AGR2, AKAP8L, ALDH1L2, ALDOB, ANGPTL4, ANKRD53, ANKS4B, AQP1, ARHGAP36, ARSF, ASCL2, ATP10B, ATP1A4, ATXN7, AZIN2, B3GALT2, BCL2L14, BCL2L15, BHLHE41, C19orf38, CA1,
CAD, CALCA, CAPSL, CARNS1, CATSPER1, CATSPERH, CBLIF, CCDC177, CCDC183, CCDC27, CCNI2, CCR7, CD34, CDCP2, CHI3L1, CLDN7, CLIC5, CNOT12, CPB2, CRYBA4, CSF3R, CYP4A22, DCAF4L1, DEFB131B, DERPC,
DHX57, DNAH10, DNAI1, DPEP1, EIF2A, EPAS1, EPHA5, ERAS, ERVV-2, FAM167B, FAM186A, FAM228A, FCN3, FNDC11, FOLR1, FUT5, FXYD5, GALR3, GATA4, GFM2, GJA5, GPR12, GPR62, GPRC5A, GPT,
GRXCR1, GSG1, GSTT4, GUCY2D, H3C14, HARBI1, HES1, HES7, HMGCLL1, HMGCS2, HPSE, HRH1, IBSP, IFI16, IGFL3, IL10RA, IL26, IL5, IL6, IMPG1, INPP5K, INSM1, INTS8, IQCC, IRF5,
IRX1, ISLR, KCNA6, KCNE1, KCNH4, KCNIP3, KCNRG, KLF5, KLHL41, KLK7, LAMA2, LCT, LGALS2, LIPJ, LOC728743, LRRC25, LTBP2, MADCAM1, MAGEA4, MC5R, MED23, MEGF9, MEIOSIN, MKKS, MORN5,
MRPL33, MRPL35, MSC, MUSK, NFE2, NKX2-5, NMBR, NODAL, NPC1L1, OLIG1, OR2A5, OR2H2, OR51G2, OR52N2, OR7D2, OR9Q1, OTOF, OXLD1, PATE4, PCDHA2, PCDHB6, PCDHGA3, PDCD1, PDF, PDIA4,
PEX12, PFKFB1, PIGB, PITX2, PLA1A, PLA2G4D, PLVAP, POP5, POP7, POPDC2, PPARG, PPP1R14C, PRDM12, PRL, PRR4, PRSS57, PRTN3, PTK6, PXT1, PYY, RAB24, RAD9B, RANBP2, RGSL1, RSAD2,
RTN4RL1, RTP4, RUFY4, S100B, SCN3B, SERPINB2, SERPINB3, SETSIP, SGCG, SKOR1, SKOR2, SLAMF9, SLC10A6, SLC16A11, SLC17A3, SLC22A25, SLC32A1, SLC6A1, SLC6A12, SLC6A2, SLX1A, SMCO1, SOFU1, SPOCD1, SPRY3,
SSTR5, STAG2, SUPT5H, SUPT6H, TACC2, TACR2, TAS2R19, TCEA3, TEX12, TMC2, TMEM132D, TMEM248, TMEM278, TMEM72, TMIE, TNNT1, TPTE, TRIM54, TWIST1, UBE3A, UBIAD1, USP9X, UTS2B, VCX, VENTX,
VWA1, WDR97, WFDC13, XCL2, YPEL1, ZFYVE16, ZGLP1, ZNF319, ZNF804B

Silenced gene: CCDC184
